Organism: Homo sapiens
Source: Harmonizome dataset LINCS L1000 CMAP Signatures of Differentially Expressed Genes for Small Molecules
Set type: small molecule perturbation
Association: gene-small molecule associations by differential expression of gene following small molecule perturbation
Measurement: gene expression by L1000 assay

Increased expression (63):
- 1060P11.3
- ABCC3 (ATP binding cassette subfamily C member 3)
- ACSM3 (acyl-CoA synthetase medium chain family member 3)
- ACTB (actin beta)
- ANK3 (ankyrin 3)
- BEX3 (brain expressed X-linked 3)
- C2CD5 (C2 calcium dependent domain containing 5)
- CAPG (capping actin protein, gelsolin like)
- CCL21 (C-C motif chemokine ligand 21)
- CD24 (CD24 molecule)
- CD55 (CD55 molecule (Cromer blood group))
- CDH1 (cadherin 1)
- CLIC4 (CLIC family member 4)
- COL1A1 (collagen type I alpha 1 chain)
- COQ8A (coenzyme Q8A)
- CTSA (cathepsin A)
- CTSE (cathepsin E)
- DDX3Y (DEAD-box helicase 3 Y-linked)
- DEFB1 (defensin beta 1)
- DST (dystonin)
- FCGBP (Fc gamma binding protein)
- FOXO4 (forkhead box O4)
- GAP43 (growth associated protein 43)
- GATM (glycine amidinotransferase)
- HLA-DMA (major histocompatibility complex, class II, DM alpha)
- HSPA2 (heat shock protein family A (Hsp70) member 2)
- IFI27 (interferon alpha inducible protein 27)
- IGFBP1 (insulin like growth factor binding protein 1)
- IGHD (immunoglobulin heavy constant delta)
- INAVA (innate immunity activator)
- IRF9 (interferon regulatory factor 9)
- ITGB4 (integrin subunit beta 4)
- KCNK1 (potassium two pore domain channel subfamily K member 1)
- LAD1 (ladinin 1)
- LGALS3 (galectin 3)
- LGALS3BP (galectin 3 binding protein)
- MAGED1 (MAGE family member D1)
- MARCKS (myristoylated alanine rich protein kinase C substrate)
- PIGB (phosphatidylinositol glycan anchor biosynthesis class B)
- PLS3 (plastin 3)
- PNMA2 (PNMA family member 2)
- PRKCA (protein kinase C alpha)
- PRUNE2 (prune homolog 2 with BCH domain)
- QSOX1 (quiescin sulfhydryl oxidase 1)
- RELB (RELB proto-oncogene, NF-kB subunit)
- SFRP4 (secreted frizzled related protein 4)
- SFTPA2 (surfactant protein A2)
- SFTPB (surfactant protein B)
- SLC75A1 (solute carrier family 75 member 1)
- SOX11 (SRY-box transcription factor 11)
- SPINK1 (serine peptidase inhibitor Kazal type 1)
- SPON2 (spondin 2)
- SULT1C2 (sulfotransferase family 1C member 2)
- TACSTD2 (tumor associated calcium signal transducer 2)
- TCFL5 (transcription factor like 5)
- TMEM176B (transmembrane protein 176B)
- TMEM255A (transmembrane protein 255A)
- TMEM45A (transmembrane protein 45A)
- TUBA1A (tubulin alpha 1a)
- VAT1 (vesicle amine transport 1)
- WDTC1 (WD and tetratricopeptide repeats 1)
- XK (X-linked Kx blood group antigen, Kell and VPS13A binding protein)
- ZMYND8 (zinc finger MYND-type containing 8)

Decreased expression (20):
- ARHGDIA (Rho GDP dissociation inhibitor alpha)
- ATP8B1 (ATPase phospholipid transporting 8B1)
- C6orf62 (chromosome 6 open reading frame 62)
- CCND2 (cyclin D2)
- CRIM1 (cysteine rich transmembrane BMP regulator 1)
- DKK3 (dickkopf Wnt signaling pathway inhibitor 3)
- EPAS1 (endothelial PAS domain protein 1)
- FASN (fatty acid synthase)
- FKBP5 (FKBP prolyl isomerase 5)
- IFRD2 (interferon related developmental regulator 2)
- MBOAT7 (membrane bound acylglycerophosphatidylinositol O-acyltransferase MBOAT7)
- MMP3 (matrix metallopeptidase 3)
- PRPF4 (pre-mRNA splicing tri-snRNP complex factor PRPF4)
- SLC1A1 (solute carrier family 1 member 1)
- SMC1A (structural maintenance of chromosomes 1A)
- STOM (stomatin)
- THBS1 (thrombospondin 1)
- TSPAN13 (tetraspanin 13)
- XIST (X inactive specific transcript)
- YWHAE (tyrosine 3-monooxygenase/tryptophan 5-monooxygenase activation protein epsilon)

Set: BRD-A25736793_everolimus_HT29_24_h_10_um
